# alsterpaullone-7051

Organism: Homo sapiens
Source: Harmonizome dataset CMAP Signatures of Differentially Expressed Genes for Small Molecules
Set type: small molecule perturbation
Association: gene-small molecule associations by differential expression of gene following small molecule perturbation
Measurement: gene expression by microarray

Increased expression (99):
- FHL1 (four and a half LIM domains 1)
- PARD6B (par-6 family cell polarity regulator beta)
- TUBA3C (tubulin alpha 3c)
- SAMSN1 (SAM domain, SH3 domain and nuclear localization signals 1)
- CCN3 (cellular communication network factor 3)
- LIF (LIF interleukin 6 family cytokine)
- BTG2 (BTG anti-proliferation factor 2)
- RANBP1 (RAN binding protein 1)
- RPL10L (ribosomal protein L10 like)
- STAG3 (STAG3 cohesin complex component)
- LAT2 (linker for activation of T cells family member 2)
- SEMA3B (semaphorin 3B)
- RPS28 (ribosomal protein S28)
- AK2 (adenylate kinase 2)
- PDE4C (phosphodiesterase 4C)
- BTF3P12 (basic transcription factor 3 pseudogene 12)
- NSUN6 (NOP2/Sun RNA methyltransferase 6)
- CLEC4M (C-type lectin domain family 4 member M)
- CA12 (carbonic anhydrase 12)
- HPX (hemopexin)
- KCNMA1 (potassium calcium-activated channel subfamily M alpha 1)
- IDI2-AS1 (IDI2 antisense RNA 1)
- PVT1 (Pvt1 oncogene)
- SYNE3 (spectrin repeat containing nuclear envelope family member 3)
- KREMEN2 (kringle containing transmembrane protein 2)
- ELL2 (elongation factor for RNA polymerase II 2)
- ACTA2 (actin alpha 2, smooth muscle)
- COL21A1 (collagen type XXI alpha 1 chain)
- CDKN1A (cyclin dependent kinase inhibitor 1A)
- SLC30A1 (solute carrier family 30 member 1)
- LRRTM2 (leucine rich repeat transmembrane neuronal 2)
- LAMP1 (lysosome associated membrane protein 1)
- H3C2 (H3 clustered histone 2)
- TSPAN32 (tetraspanin 32)
- EGR1 (early growth response 1)
- FGF18 (fibroblast growth factor 18)
- GAMT (guanidinoacetate N-methyltransferase)
- SMA4
- BTBD18 (BTB domain containing 18)
- GTPBP4 (GTP binding protein 4)
- NPFF (neuropeptide FF-amide peptide precursor)
- PRLH (prolactin releasing hormone)
- APP (amyloid beta precursor protein)
- IFITM1 (interferon induced transmembrane protein 1)
- RAB11B (RAB11B, member RAS oncogene family)
- USP36 (ubiquitin specific peptidase 36)
- MDM2 (MDM2 proto-oncogene)
- DUSP8 (dual specificity phosphatase 8)
- ALLC (allantoicase)
- RARA (retinoic acid receptor alpha)
- PPT2 (palmitoyl-protein thioesterase 2)
- GPR157 (G protein-coupled receptor 157)
- NHLH2 (nescient helix-loop-helix 2)
- ZFP36L1 (ZFP36 like 1 zinc finger CCCH-type)
- FOSL1 (FOS like 1, AP-1 transcription factor subunit)
- ZC3H7B (zinc finger CCCH-type containing 7B)
- CAMK2G (calcium/calmodulin dependent protein kinase II gamma)
- APOE (apolipoprotein E)
- AMPD1 (adenosine monophosphate deaminase 1)
- MFSD11 (major facilitator superfamily domain containing 11)
- SRGAP3 (SLIT-ROBO Rho GTPase activating protein 3)
- HLA-DPA1 (major histocompatibility complex, class II, DP alpha 1)
- AMH (anti-Mullerian hormone)
- MOBP (myelin associated oligodendrocyte basic protein)
- CACYBP (calcyclin binding protein)
- ABHD14A (abhydrolase domain containing 14A)
- PYGM (glycogen phosphorylase, muscle associated)
- ISG20 (interferon stimulated exonuclease gene 20)
- SPATS2L (spermatogenesis associated serine rich 2 like)
- SPOCK2 (SPARC (osteonectin), cwcv and kazal like domains proteoglycan 2)
- KIAA0408 (KIAA0408)
- S100A2 (S100 calcium binding protein A2)
- MIA (MIA SH3 domain containing)
- NRGN (neurogranin)
- UCN (urocortin)
- SFPQ (splicing factor proline and glutamine rich)
- TMEM144 (transmembrane protein 144)
- SPACA9 (sperm acrosome associated 9)
- RFPL3S (RFPL3 antisense)
- PRKCA (protein kinase C alpha)
- H2AC14 (H2A clustered histone 14)
- MAP4 (microtubule associated protein 4)
- SCG5 (secretogranin V)
- NR2E3 (nuclear receptor subfamily 2 group E member 3)
- SCAND2P (SCAN domain containing 2 pseudogene)
- ACTC1 (actin alpha cardiac muscle 1)
- ABCF2 (ATP binding cassette subfamily F member 2)
- DIS3 (DIS3 exosome endoribonuclease and 3'-5' exoribonuclease)
- EHD2 (EH domain containing 2)
- NPM3 (nucleophosmin/nucleoplasmin 3)
- LOC157562
- LIMCH1 (LIM and calponin homology domains 1)
- AEN (apoptosis enhancing nuclease)
- HP (haptoglobin)
- PEX26 (peroxisomal biogenesis factor 26)
- KLF6 (KLF transcription factor 6)
- LONP2 (lon peptidase 2, peroxisomal)
- ABCA2 (ATP binding cassette subfamily A member 2)
- PAK6 (p21 (RAC1) activated kinase 6)

Decreased expression (100):
OSR2, CCNL1, RPP25, ZNF217, METTL18, SLC61A1, LOC100272216, NCAPH, ZBED5, BYSL, AMIGO2, ING3, SCAF8, ZNF232, GIN1, HOXC6, DUSP11, RIOX1, FBXL14, CSTF1, TSC22D1, HJURP, SLC38A2, LEMD3, KIN,
RANBP6, RPP38, YTHDF3, CHST15, S100PBP, BRINP3, SAP130, TRIM32, TAF7, IFRD1, WDR82, ZC3H4, FIP1L1, RNF103, CROCCP2, NOC3L, AAR2, DTL, TAF5, DOLK, IMP3, ANKRD49, AMD1, RCOR1, HILPDA,
THAP11, ZNF443, EIF2AK3, NDC80, DNAJA2, MGA, RSBN1, RDH14, CEBPB, CLK4, MED23, SPATA2L, ZNF274, ZNF84, LRIF1, MED17, ZZZ3, HAUS3, POLD3, CEBPZ, CASP8AP2, CSRNP2, GOLPH3, TBPL1, PRR15L,
BTG1, SLC19A2, RBM7, RMI1, GUSBP3, IRS1, FADD, TMEM185B, KBTBD2, PPP1R8, DKK1, BAMBI, QTRT2, ARL4A, ZCCHC2, KDM3A, TYW2, PLEKHF2, ARID5B, PIKFYVE, SIRT1, TTK, GEMIN4, NCK1, ARHGAP12
